Organism: Homo sapiens
Source: Enrichr library HDSigDB Human 2021
Set type: gene signatures collected for Huntington's disease research
Resource: https://www.hdinhd.org/

Genes (47):
AMER2, ANAPC16, AQP4, ARHGAP5, ARHGEF26, BMPR1B, DLL1, DTNA, ERBIN, FDFT1, FKBP5, GABRG1, GLIS3, GNA13, IGDCC4, IL17RB, IRAG1, ITGB8, KDSR, LATS2, LIFR, MEGF10, MIR100HG, PAX6, PDK4,
PPM1K, PPP4R2, RFTN2, RFX4, RHOBTB3, RNF182, SLC14A1, SLC25A18, SLC38A2, SLC44A1, SLC7A2, SOX2, SPATA13, STON2, SYTL4, TGFB2, TGFBR3, UBE2D3, YAP1, ZIC2, ZNF638, ZNRF3

Set: Genes Up-Regulated In HD Grade 2 Markers In Human Frontal Lobe (HG-U133B) GSE3790
Study: GSE3790
